Gene list: Elucidate Function Rorc Rorgamma GSE74981 5
Species: Homo sapiens
Database: Enrichr library RNAseq Automatic GEO Signatures Human
Study: GSE74981
Set type: genes differentially expressed between conditions of a GEO RNA-seq study

Up-regulated or higher (250):
NCEH1 PLOD1 SLC16A3 H3C3 SOAT1 TRAM2 LAMC1 KLF6 RRBP1 CYP1B1 LGALS3BP FADS2 TNFRSF10B CKAP4 TRIP10 ODC1 ADAM10 DDAH1 LMNA TXNDC5 TJP2 OPTN KTN1 SRPK1 CAVIN1
B2M HPCAL1 VCL GPX4 CALR OGFRL1 GPRC5A LOXL2 RPL7L1 ZBTB38 AP1M1 LGALS1 NIPAL3 TIMP3 ANLN MAPKAPK3 CD59 UNC13D HEG1 BMAL2 TPM4 TEAD1 PLXNA1 ADAM9 RDX
CRIM1 PTPRJ LMO7 DEGS1 PRNP ITPR3 CNN2 ENC1 LIMCH1 PDP1 SH3BGRL3 BMP2K COLGALT1 AP2B1 YAP1 ITGA6 MAP4 RPS6KA3 SEPTIN11 MAP7D1 ARHGDIA GNG12 ERRFI1 LDHA MYH9
IL6ST GAS6 FTL SH2B3 PLP2 PVR MYO1C ITGB1 TUBB CNP NCAPG PPP1R18 SNAPC1 NIBAN2 HLA-A PYGB CORO1C FAM114A1 LIFR PEA15 SERPINB9 EIF3F FAM3C HMGA1 TMEM245
SPTBN1 COL5A1 F3 TGFBR2 MICB MGAT2 RIC8A MTMR2 PDLIM5 CAPG CLIC1 PPP2R5D MICAL2 DPYSL2 DNMBP AMOTL1 ARHGAP29 KLHDC3 ANXA2 PRSS23 NRP1 DUSP5 MAP7D3 MXRA7 STK38
SPATS2L ATP1B1 IKBIP ASXL1 CAST PTPN14 ANXA5 BCL2L1 GCNT2 KCTD20 UACA PYGL HIF1A PALS1 CD55 GALNT10 GOLM1 STAT3 EXT1 ACTG1 QSOX1 TUBB6 CAP1 RTN4 EPHA2
VIM APLP2 TXNRD1 MRPS10 EHD1 CD2AP FLNA ZNF185 ACTN4 F2RL1 TMED5 EHBP1L1 NR3C1 TIMP2 RAI14 CDC42BPA FOSL2 ATL3 MVP CDCA7L AXL HSPG2 FKBP1A DSG2 CD44
ASPH DPP9 COTL1 FLNB MAP4K4 E2F7 DIAPH3 ACTN1 LASP1 SERPINH1 ACO1 TMSB10 PLEC ANXA3 GNAI2 SLC20A1 MTCH1 CTNNAL1 PHLDA1 SDCBP NDRG1 RCN1 TLN1 LMNB2 BIRC2
ITGA3 PFN1 PTTG1IP SPTAN1 NT5E TGM2 DCBLD2 PHC2 BCAT1 LDLR IGFBP4 ARF4 LBR VEGFA CD151 TIMP1 PSMD2 FLII THBS1 FRMD6 CEP250 ECI2 PKN1 ENO1 PLIN3
SMURF2 DUSP4 MPRIP MBP CPD SLC2A1 ALCAM PAM LIMA1 LRRC8A CLDND1 SH3GLB1 AHR TMEM123 GALNT2 GBE1 CHST11 AGRN ACTB CAPN2 FADS1 PXDN OSMR CLIC4 AFAP1

Down-regulated or lower (250):
SPATA13, NRAS, RMND1, SLC7A2, ABCC5, BPTF, ATP9A, SYTL2, ATMIN, MMP16, MREG, PIK3R3, DENND2D, BCAS2, PIK3R1, KITLG, FRS2, KYNU, USP32, SCAF11, TSEN54, CYB561, ABAT, BCAS3, IFT140,
ZDHHC23, NF2, DCPH1, ELOVL7, CXXC5, SULF2, PBX1, ELF1, DHRS2, KCNK6, MRPS21, GSTM3, TMEM64, SPICE1, FREM2, MYB, APPBP2, PHGDH, LONRF2, RAB3D, TET2, BCL2, NHERF1, SYDE2, C6orf141,
CBX2, MED13L, TSTD1, PPM1D, DGKH, RBBP4, CD24, MARCHF6, PSD4, ZMYM2, MYO1D, PKIB, ANGEL1, TSKU, MAP7, STK26, TFF1, SMIM14, RAP2C, PARD6B, HID1, CA12, METRNL, XPC, HIPK1,
FYTTD1, TPD52L1, THOC7, ZMYND8, ERBB3, PRMT6, ALDH5A1, RAD51C, MPP7, TRIM37, IRX3, RETREG1, STARD10, MCCC2, TRPM7, HEATR6, SF3B3, DHTKD1, ATP6AP1, SELENBP1, PFN2, CD47, PFDN4, SQLE, EMB,
ARPP19, ESRP2, DDR1, DCLRE1B, ZBTB37, RPS6KB1, ZFP62, ASS1, TUBD1, CREB3L4, BOD1, VAPB, PTGFRN, SMARCD2, PREX1, EPCAM, SEMA3F, TTF2, MRTFB, EPPK1, SHTN1, MED13, PDCD6, PLXNB1, PPL,
BRWD1, TATDN1, CMTM4, MPZL3, DHX40, DTNA, STC2, PLXDC2, MARVELD2, ZNF778, IRX5, NRIP1, FKBP4, GAN, TOB1, DGKE, USP8, DNAJC22, PPM1H, UBL3, CDH1, HSPB1, KLHL36, SH3BP5, XBP1,
GPR160, TPBG, PLEKHF2, ST14, SLC38A1, PATJ, KRT8, MGAT4A, ZNF652, TPT1, LRATD2, BRI3BP, H2AJ, ELAPOR1, SEMA3C, MAN1A2, N4BP2L2, PSMD6, EEIG2, TFAP2C, RNF139, RMND5B, KIF16B, TKFC, GFRA1,
AGR2, EMP2, NMD3, CGN, PRLR, COX6C, DUXAP9, SH3BGRL2, ADGRV1, SLC39A6, RAB7A, NCOA3, ID2, TSPAN13, ERMP1, LLGL2, MAL2, NCOA2, TTC39A, TRPS1, GSE1, HMGN1, SPPL2A, CDH3, SACK1H,
EVL, NCAM2, SYT12, ISOC1, AL589743.1, SLC6A14, AP1M2, MSI2, EEF1A2, ANK3, HOOK1, MYO5C, PDK3, NPDC1, BRIP1, TBC1D30, KRT18, RASEF, WASHC5, AIF1L, CHD6, TRIM33, TYW2, RNF43, NDUFB9,
ZNF217, IGSF3, IDH2, DLG3, SPDEF, RHOB, EFR3B, METRN, PCF11, HSPB8, CD164, CSDE1, CDS1, AP4B1, KBTBD7, SSBP2, BAMBI, MBTPS1, SOX4, NEBL, GLUL, TACSTD2, PPP2R2C, ARSD, CEP15
